tolbutamide-3886
Homo sapiens, Harmonizome dataset CMAP Signatures of Differentially Expressed Genes for Small Molecules

Set type: small molecule perturbation
Association: gene-small molecule associations by differential expression of gene following small molecule perturbation
Measurement: gene expression by microarray

Increased expression (98):
ABCA7, ACVR1B, ADGRA2, ARL3, BANK1, BIN1, CACNG1, CD244, CD58, CD70, CDC25C, CELF2, CLSTN3, CNTNAP1, COL1A1, CPQ, CTSZ, CYP2D6, DDX60, EFNA5, ELMO1, ELOVL5, EPN2, FAIM2, FFAR2,
FGD1, FSCN1, GCNT3, GIPR, GLYR1, GNA14, GYG2, H3C7, H4C1, HBB, HERC4, HLA-DQB1, IFI27, IFI6, IFITM1, IGF1R, KAT6A, KCND3, KDELR3, KDM4B, KLHL28, KRT8, LRRC15, MAPT, MDM2,
MED16, MED25, MEGF6, METTL16, MINDY2, MINDY3, MMP13, MYOZ3, NFIB, NIPAL3, NYX, OAS1, OPLAH, PARP3, PAX8, PEG3, PITX1, PKP2, PRSS3, PTPN22, PTPRN2, RAB40C, RAB6A, RAPGEF5, SAMD4A,
SARM1, SDC2, SERPINA7, SERPINE1, SFTPB, SIRT5, SLC25A30, SLPI, SMPD1, SNX13, SPPL2B, SPRR1A, STAC, SVEP1, TCIM, TGM4, TRIM38, TRPV4, VAMP1, VCL, ZBTB17, ZNF750, ZSCAN32

Decreased expression (99):
MRPL52, RPL13P5, DDX51, MMP17, CHRNA6, BCO1, CGA, DFFB, BTBD8, KIAA0319L, MAP3K8, INPP5J, PLA2G4C, UBE2NL, INPP5E, MEFV, UNC119, C8ORF60, COPZ2, FMOD, STAB2, BIRC7, ERN2, POMT2, SCAI,
FBXW4P1, TRIM21, JMJD4, NPFFR1, DEF6, COX8A, NKAIN1, ZNF74, POM121, ATG2A, RIGI, DPY19L1P1, MYO1F, KLHL25, CTNNBIP1, KIF13B, ZNF329, RPL23AP32, SLC7A9, EGLN2, ODAD2, MAP2, IL12RB1, CORO7, GFI1,
OR1D2, CBX8, SPTBN2, H2BC14, DENND2B, PLCD1, CYP1A1, PADI1, XAB2, H4C4, TSC22D4, DGAT1, MAP4K2, F2R, FLJ22184, TMC5, RAD54L2, SSNA1, UBTD1, DNM1, SLC44A1, NHERF2, PLEKHG6, GALE, FARP2,
C3, CSTA, HSD17B14, SEC14L2, NPTX1, ZXDC, CHST7, GLB1L, CYP2B7P, ONECUT2, CACNA1H, FRMD1, TMEM38B, WDR33, FAM120C, ZNF286A, DGKZ, RGS19, RIPPLY3, ZW10, ATP8B2, TMEM121, IL22, RALGPS2
